CPC006 RKO 6H-arachidonyl trifluoro-methyl ketone-80.0
Homo sapiens, Enrichr library LINCS L1000 Chem Pert

Set type: genes differentially expressed after treatment with a drug or compound
Resource: https://clue.io/

Up-regulated or higher (129):
A4GALT, AAGAB, ACAA2, ADAMTS7, ADH5, ADRA1A, ADRA2A, ADRA2B, AKAP13, AKAP8L, AKAP9, ANGEL2, ARHGAP12, ARHGAP33, ATP6V0A1, ATXN1, AURKA, BCL6, BEX4, BMP3, BRD3OS, C11orf71, C5, CDO1, CILP,
COL4A3, COX7A2, COX7B, CWH43, CYP2R1, DICER1, DTNA, DUT, EHD2, EN1, EPS15, FAM131B, FGA, FGFR4, GOLGA2, HACL2, HAVCR1, HBB, HDC, HNRNPA3, HTR5A, HUNK, HUS1, ICAM2, IDH3A,
IGHM, IL16, IL22RA1, INF2, ING1, IQCH, JAK3, JUN, KCNK5, KRIT1, KRT31, KSR1, LMF2, LOC100508797, LOXL2, LSM14A, MAPRE3, MARCKS, MPP3, NABP1, NEU2, NEUROG3, NMT1, NOX1, NOX4,
NPAS2, NPHP1, NPHS1, NPHS2, NPY, NQO2, NR0B1, NR0B2, NR4A2, NRF1, NSUN6, OGFOD1, OGFRL1, OLFML2B, OPRPN, P2RY14, P2RY2, PARD3, PATJ, PHGDH, PKLR, PLEKHA5, PLEKHA6, POLDIP3, PPP1R14B,
PTK2B, PTMA, PTPN13, RAB11FIP2, RAB3GAP1, RBCK1, RTN3, SCAMP4, SIGLEC8, SLCO5A1, SMIM8, SPICE1, TCP10L3, TESK1, TFDP2, TM4SF1, TNFAIP8, UBAP2L, ULK2, VEGFA, WASHC3, XBP1, XPNPEP2, ZBTB24, ZFAND5,
ZNF132, ZNF329, ZWINT, ZXDB

Down-regulated or lower (67):
AASDHPPT, ACVR2B, AKR1C1, ANKRD46, ANXA11, APOC4, ASGR2, ASH1L, ATP2B2, ATXN7L1, BCL2, BIN1, BIRC5, BMP1, BRCA2, BRF1, BTC, CARTPT, CCHCR1, CCNH, CDC14B, CDC45, CDK10, CENPM, CEP83,
CHRNG, CIB2, CNGB1, CPNE6, CREBBP, CRISP1, DAXX, DKC1, DNAH2, DNAJB1, DNAJC22, DNPH1, DPY19L2P2, ECEL1, EEF1D, EGFR, EIF4E2, ELF1, EPHA3, ESS2, FAM149B1, FKBP4, FOXJ3, GPATCH8, HNRNPD,
HRK, HTRA1, KDSR, KNOP1, KYAT3, LSR, NR1H2, PSMA7, PSME2, PSPH, PTPN6, RARB, RTN2, SDHB, STX1A, TGFBR2, ZMYM2
